MGS313 Murine prim myotube MyoD deficient 6h diff v 0h diff GSE10430
Mus musculus, Enrichr library SysMyo Muscle Gene Sets

Study: GSE10430
Set type: genes differentially expressed in disease samples or models against controls
Resource: http://sys-myo.rhcloud.com/

Up-regulated or higher (29):
- Aldh1a1 (aldehyde dehydrogenase family 1, subfamily A1)
- Atp6ap1 (ATPase, H+ transporting, lysosomal accessory protein 1)
- Ccndbp1 (cyclin D-type binding-protein 1)
- Cdkn1a (cyclin dependent kinase inhibitor 1A)
- Cst3 (cystatin C)
- Ctsa (cathepsin A)
- Dipk2a (divergent protein kinase domain 2A)
- Ephx1 (epoxide hydrolase 1, microsomal)
- Fhl1 (four and a half LIM domains 1)
- Fos (Fos proto-oncogene, AP-1 transcription factor subunit)
- Gabarap (gamma-aminobutyric acid receptor associated protein)
- H2bc4 (H2B clustered histone 4)
- Islr (immunoglobulin superfamily containing leucine-rich repeat)
- Itm2a (integral membrane protein 2A)
- Klf3 (Kruppel-like transcription factor 3 (basic))
- Lims1 (LIM and senescent cell antigen-like domains 1)
- LOC100861722
- Npdc1 (neural proliferation, differentiation and control 1)
- Ppp3ca (protein phosphatase 3, catalytic subunit, alpha isoform)
- Pttg1ip (pituitary tumor-transforming 1 interacting protein)
- Rnf13 (ring finger protein 13)
- Rtn2 (reticulon 2 (Z-band associated protein))
- Saraf (store-operated calcium entry-associated regulatory factor)
- Serinc3 (serine incorporator 3)
- Ssbp2 (single-stranded DNA binding protein 2)
- Syf2 (SYF2 homolog, RNA splicing factor (S. cerevisiae))
- Trafd1 (TRAF type zinc finger domain containing 1)
- Wls (wntless WNT ligand secretion mediator)
- Zhx1 (zinc fingers and homeoboxes 1)
